Set: 14d TC
Species: Rattus norvegicus
Database: Enrichr library TG GATES 2020
Set type: genes differentially expressed in rat or human cells and tissues after a compound
Resource: https://toxico.nibiohn.go.jp/english/

Genes (46):
Acat2 Acsl5 Acsm2 Acss2 Avpr1a Camk2n1 Cd63 Cep295 Ces1d Crebl2 Crybg2 Cyp3a18 Cyp51 Ddhd1 Dhfr Drgx Ebna1bp2 Fabp2 Fads2 Golm1 Gpm6a Gpt Gstk1 Hexd Hsd17b7
Hspb1 Idi1 Klrg1 LOC501038 Lysmd4 Mcpt1 Pdyn Phgdh Pira2 Prelid2 Prlr Retreg1 Rubcn S100a9 Sema3d Slc16a10 Slc1a2 Stac3 Tm7sf2 Trpm8 Vnn1
